Organism: Homo sapiens
Source: Enrichr library LINCS L1000 Chem Pert Consensus Sigs
Set type: genes differentially expressed after treatment with a drug or compound
Resource: https://maayanlab.cloud/sigcom-lincs/#/Download

Up-regulated or higher (245):
ABCC4 ACBD3 ACSL1 ADARB1 ADCY1 AFF1 ALDH5A1 AMIGO2 AMOTL2 ANP32E ANPEP AREL1 ARHGEF12 ARPC5 ASCC3 ATMIN ATP13A3 ATP1A1 ATP2C1 ATP6AP2 ATP6V1A ATP8A1 AVL9 BAZ2B CAMSAP2
CASP3 CAT CBX1 CDC50A CDH1 CDIPT CDK14 CDK2 CEMIP2 CFB CLCN3 CLIC3 CLIC5 COL11A1 COL3A1 COL5A1 COL5A2 COL6A1 CP CPNE3 CRISP3 CRISPLD2 CRYBG1 CYP1B1 CYTH1
DCN DCP2 DEFB1 DEK DHX29 DLGAP5 DMXL1 DOCK9 DPYD DPYSL2 DPYSL3 DST EFHD1 EGR2 EGR3 EHBP1 EIF2AK1 ENPP4 ENTPD4 EPB41L2 EPHX1 ERCC5 ERMP1 F13A1 FABP4
FAM111A FAM171A1 FAM3C FBLN1 FBXO34 FBXW2 FHOD3 FNBP1 FOLR1 FUS G3BP1 GALNT1 GALNT10 GAS1 GBP1 GCA GFPT2 GLDC GLS GPC1 GPM6A GREB1 GZMB HACD2 HADHB
HBB HECA HLA-B HLTF HNRNPA2B1 HSDL2 HSP90B1 IGFBP5 IL1R1 IL1RAP IL32 IQGAP1 ITGAV ITGB2 JAG1 KAT2B KDELR2 KIF1B KLK11 KRT14 LAMB1 LAMP1 LAMP2 LAPTM4B LCN2
LEPR LRRC15 LTBP2 LUM LY75 MAF MAGEA3 MAGEA6 MAP3K4 MAPK1IP1L MBNL1 MBTPS1 MMD MMP7 MPRIP MSH6 MUC1 MXRA5 MYBL1 NAA50 NDC80 NEDD9 NID1 NID2 NUP50
OLFML3 OXCT1 PAM PCNA PDGFRA PDS5A PEX11B PFKFB3 PFN2 PHTF2 PKM PLOD2 PODXL PPIP5K2 PPM1B PPP1R12A PPP2R5C PPP4R1 PSIP1 PTGIS PTP4A2 PTPRA PTX3 RALBP1 RAP1A
RAPGEF2 RCOR1 RDH11 RPIA RPS6KA2 RRBP1 RTN1 RTN3 SACM1L SCNN1A SCPEP1 SEC14L1 SEC31A SECISBP2L SEH1L SELENOP SH3BP5 SLAMF1 SLC19A2 SLC20A1 SLC7A5 SLPI SMARCA2 SMC1A SNCA
SORBS1 SORL1 SORT1 SRP54 STAT1 STK17A SUCO SUN1 SUSD6 TATDN2 TBC1D4 TDO2 TENT4A TFRC TGOLN2 TLE4 TM9SF2 TMEM97 TMOD1 TMX4 TNPO1 TOB2 TRIB1 TRPS1 TSPAN13
TTC3 TUBB2B TWF1 UAP1 UBA1 USP1 VAMP7 VAPA VCL VOPP1 VPS13B WT1 XCL1 YES1 YKT6 YTHDF3 ZCCHC14 ZDHHC7 ZIC1 ZNF318

Down-regulated or lower (245):
ABCB1, ABCG2, ABHD11, ACOX2, ADAMDEC1, ADM, ADORA2B, ADRM1, AKAP12, AKR1B10, ALDH1A1, ALDH3B2, ALOX15B, ARHGDIB, ATP2A3, AZGP1, BAD, BDH1, BLNK, BRD2, C1QBP, CALML4, CALML5, CAPN6, CASP2,
CCDC86, CD37, CD44, CD52, CD99, CEACAM5, CENPX, CFAP20, COA4, COMMD10, COMT, COPE, COPS7A, CPA3, CRBN, CRK, CST3, CTSS, CXADR, CXCL14, CXCL8, CYBA, DDIT3, DDX3Y, DHRS2,
DHRS9, DKK1, DKK3, DLK1, DUSP1, DYRK4, EEF1D, EIF5, EIF5A, ELP5, EPS8L3, ETS2, ETV5, EXOSC4, F3, FABP6, FAM216A, FAR2, FASN, FBN2, FDX1, FHL2, FIS1, FKBP4, FOXF1,
FRY, FRZB, FXYD6, GAL, GALNT6, GCNT3, GPX1, GPX2, GRWD1, GTF2A2, GTF2H1, GTPBP8, GYPC, HAUS2, HILPDA, HLA-DMB, HLA-DPA1, HLA-DRA, HMGA1, HMGA2, HOMER3, HPCAL1, ICAM1, ICAM2, IER3,
IFI27, IFRD2, IFT38, IGF2BP3, IGFBP3, IL1B, ITGA6, ITGB4, ITM2C, ITPR1, JAM3, KBTBD11, KDM5D, KLF4, KLF6, KRT20, LGALS2, LGALS4, LST1, LY6D, LYL1, LYRM2, LYRM4, LYZ, MAGOH,
MAPKAPK3, MDK, MIF, MPO, MRPL23, MRPL46, MRPL57, MRPL58, MRPS12, MRPS33, MRPS7, MRTO4, MT1E, MT1F, MT1G, MTF2, MTMR11, MUC2, MUC4, MYB, MYC, MYCBP, MYO1B, MZB1, MZT2A,
NAGPA, NDUFA7, NDUFA9, NDUFAB1, NDUFB2, NEFM, NETO2, NLE1, NME4, NPIPB3, NRIP3, NT5C, NTS, NUP85, OAS1, OAT, OPHN1, OXA1L, OXLD1, PAM16, PDSS1, PHKA1, PLA2G4A, PLAC8, PLEKHA1,
PLN, PLPP3, PMM2, PNO1, POLR2I, POLR2J2, PON3, PPP1R15A, PPP5C, PROM1, PRR11, PSMB3, PTGS2, PTPRK, PTRH2, PYCARD, RAB31, RASGRP2, REG1A, RETREG1, RFC2, RGCC, RGS1, RHOB, RNFT1,
RPL10, RPL36, RPP14, RSL1D1, RXYLT1, RYBP, S100A14, S100P, SCD5, SDC1, SEMA6A, SERHL2, SLC26A3, SLC39A4, SLC4A4, SMAGP, SMPDL3A, SNRPD2, SPINK4, SRSF10, TESC, TEX10, TGFA, TIMM13, TM4SF4,
TMEM63A, TNFSF10, TOMM22, TPSAB1, TRIB3, TSPAN1, TUBD1, TYROBP, UCKL1, UGT2B28, USP13, VILL, WDR73, YBX3, ZBTB35, ZNF224, ZNF551, ZNF652, ZNF721, ZNF91

Gene list: Deferoxamine-Mesylate
